Organism: Rattus norvegicus
Source: Enrichr library TG GATES 2020
Set type: genes differentially expressed in rat or human cells and tissues after a compound
Resource: https://toxico.nibiohn.go.jp/english/

Genes (170):
Abi3bp, Acaca, Acat2, Ackr3, Acmsd, Acot4, Actg1, Acvr1, Adora2b, Ahctf1, Akr1c3l1, Akr7a3, Aldh1b1, ALDR5, Anxa1, Apol7a, Por, Arhgap26, As3mt, Asap2, Atp2b2, Atxn7l1, Aurka, B3gnt2, Bco1,
Bhlhe40, Bmp2k, Btg2, Ca3, Ca8, Ccdc77, Ccnd1, Cebpb, Cidea, Cish, Crem, Crot, Csrp1, Cyp3a18, Cyp3a23-3a1, Cyp3a9, Cyp4a8, Dipk2a, Dusp6, Edem1, Egr1, Ehhadh, Eif4ebp3, Elapor1, Elf1,
Ero1b, Fabp7, Fads2, Fam117b, Fer1l5, Fn3k, Fnip2, Gadd45g, Gas6, Gatm, Gbp7, Glyatl2, GM14744, Gnpda1, Gzma, H6pd, Hacl1, Herpud1, Hhex, Hmgcr, Hsd11b2, Hsd17b2, Hycc2, Ier2, Igsf10,
Il6r, Inmt, Irf2bp2, Irf2bpl, Itga6, Jun, Jund, Krt79, Lgals3bp, Lmnb1, LOC100910558, LOC100912041, LOC102546992, LOC102549203, Lox, Lurap1l, Ly86, Mafb, Map4k4, Mcm4, Mcpt1, Mgam, Midn, Mt2, Myc,
Myo1b, Nedd9, Nfe2, Nfil3, Nqo1, Nr0b2, Nr1d1, Nr1d2, Nr3c1, Nrip1, Onecut1, P2ry14, Pfkfb1, Plekhb1, Plvap, Ppih, Prkab1, Prkcb, Prnp, Proser2, Psip1, Psma7, Pxylp1, Rab32, Rapgef4,
Rasgef1b, Rbm15, Rcan1, Rell1, Rgs5, Rora, Rprm, Sardh, Sdr42e1, Serpina6, Serpina7, Serpinb9, Sgf29, Sgk1, Shcbp1, Slc13a4, Slc17a2, Slc25a23, Slc27a5, Slc34a2, Slco1a4, Socs2, Sox4, Srsf1, Steap3,
Stk17b, Sult1c2a, Synpo, Tceal1, Tifab, Tirap, Tlcd1, Tmem144, Tprn, Traf6, Trib1, Tsc22d1, Tubb6, Uggt1, Ugt2a1, Vgll4, Vim, Vps37b, Wee1, Zfp933

Set: 24hr chlormadinone
